# GSC2

Organism: Homo sapiens
Source: Harmonizome dataset CM4AI KOLF21J CRISPRi Gene Perturbation Atlas
Set type: gene perturbation
Association: gene-gene perturbation associations by differential expression of gene A following perturbation of gene B
Measurement: gene expression by RNA-seq

goosecoid homeobox 2. Goosecoidlike (GSCL), a homeodomain-containing gene, resides in the critical region for VCFS/DGS on 22q11. Velocardiofacial syndrome (VCFS) is a developmental disorder characterized by conotruncal heart defects, craniofacial anomalies, and learning disabilities. VCFS is phenotypically related to DiGeorge syndrome (DGS) and both syndromes are associated with hemizygous 22q11 deletions. Because many of the tissues and structures affected in VCFS/DGS derive from the pharyngeal arches of the developing embryo, it is believed that haploinsufficiency of a gene involved in embryonic development may be responsible for its etiology. The gene is expressed in a limited number of adult tissues, as well as in early human development. [provided by RefSeq, Jul 2008] (NCBI Entrez Gene Database, 2928)

Increased expression (245):
GPR75, IL5RA, OR10A6, OR2AG1, KCNJ8, PAX8, PTH2, PAX6, PAX4, PAX5, SLC22A13, MYBPC3, TNFSF15, TM4SF20, HLF, CD6, ASB15, TRH, ASPDH, CABP4, PGAM4, RAX, PRODH2, NCF1, GABRA4,
CIITA, MFAP5, OR4D9, GRP, RPEL1, PRR29, LVRN, SLC22A7, RAMP3, ERAP2, SOST, HIGD1C, BMP3, DIO1, SLC37A2, CA1, KHDC3L, TTLL8, FABP12, CLEC5A, GNG13, MUC20, LBX2, B3GNT8, BFSP2,
MEIG1, OR9H1, SELE, ROPN1L, MYH7, STMN4, C1QTNF9B, DOK2, RAB36, SMTNL1, ZNF705G, NDP, SEPTIN14, TMEM275, VEGFD, ZC3H11C, H2BK1, PVALEF, SMIM31, TRIM75, MINDY4B, SEPTIN12, RTL9, DNAAF8, DNAI7,
LTB, SMCP, PRG4, SLC22A25, PSAPL1, HPR, CHRD, TRIM60, IRF5, ACTL10, ATP13A4, OR2A7, CPED1, CACNA1S, OR11A1, IL6, MOV10L1, NPIPB8, SAMD11, ABHD15, BLNK, UTS2, OR2L2, KLRF1, MIA,
BHLHA9, CFHR3, PRSS55, CLRN1, CXCR4, HPX, NIPAL4, TREH, TCP11X1, MUC16, SERPINA6, VWA3B, RGSL1, ZNF703, KCNK7, TSPAN32, GPR50, ERMN, ZP1, DYTN, ALAS2, FBXO39, APOB, PCDHGB2, MS4A7,
CDK20, LY9, BCL2L15, OR13G1, LY6G6D, MYADML2, SEZ6L, TYR, GPR149, LAMB4, RPGRIP1, VAV1, TPPP3, EGR3, ZFP92, IGF1, IGF2, KLK7, KLK4, HK3, RBM24, ANKRD55, GOLGA8N, TAS2R46, POU3F2,
TIMP3, DAND5, SLITRK6, CHRDL2, PRG2, NPAS4, IRX1, CYP2W1, PTPN7, TGM4, ZNF560, NFE2, AMIGO3, TBC1D28, ANKRD31, TMIGD2, TECRL, ACSM4, SLC17A6, ATP6V1E2, ZNF576, PANK2, IL17C, DOCK3, DLG2,
ILDR2, SLC6A3, TRIM25, SP2, YAP1, ZNF554, COMMD7, DNER, NUDT18, HSPB6, GFAP, NHLH2, BEST2, KIF5A, MSANTD1, HSPB2, AP1S1, PLEKHN1, FSD2, DRD4, MYBPC1, TNFSF13B, ETNPPL, RASA4, ZDHHC8,
ABI3, IL40, SMAD7, LEFTY2, TMEM131L, PHIP, EPB41L3, DNAJC4, TMEM67, ADCY2, NUTM2G, ABCC1, FANCM, RFTN2, LARGE1, TM7SF3, KLHL18, ODF2L, RYR1, TSPAN15, ITPRID2, MX2, ZNF236, DDX10, CDKN1B,
CBR1, PLS3, CIB1, AP5M1, ZFP82, MOSMO, GCNT2, TRIP10, TP53, ZNF737, BPNT2, JARID2, ANP32E, ZBTB11, WSB1, MXRA7, TLN2, TMEFF2, PMS2, OGDH

Decreased expression (111):
- WSCD2 (WSC domain sialate O sulfotransferase 2)
- HRC (histidine rich calcium binding protein)
- NR4A2 (nuclear receptor subfamily 4 group A member 2)
- ALDH1L1 (aldehyde dehydrogenase 1 family member L1)
- DCAF12L1 (DDB1 and CUL4 associated factor 12 like 1)
- KRT222 (keratin 222)
- AKAP14 (A-kinase anchoring protein 14)
- CTAGE9 (CTAGE family member 9)
- PLIN4 (perilipin 4)
- KCNH4 (potassium voltage-gated channel subfamily H member 4)
- POU5F2 (POU domain class 5, transcription factor 2)
- SHBG (sex hormone binding globulin)
- HGF (hepatocyte growth factor)
- BRINP3 (BMP/retinoic acid inducible neural specific 3)
- CRYGN (crystallin gamma N)
- GYS2 (glycogen synthase 2)
- SLC22A9 (solute carrier family 22 member 9)
- ZNF804B (zinc finger protein 804B)
- PDZD9 (PDZ domain containing 9)
- SFTPB (surfactant protein B)
- ZNF396 (zinc finger protein 396)
- SNPH (syntaphilin)
- LRRIQ3 (leucine rich repeats and IQ motif containing 3)
- ERICH6B (glutamate rich 6B)
- LRRC73 (leucine rich repeat containing 73)
- H3C13 (H3 clustered histone 13)
- SLC38A8 (solute carrier family 38 member 8)
- IMPG1 (interphotoreceptor matrix proteoglycan 1)
- IL1A (interleukin 1 alpha)
- DTX3L (deltex E3 ubiquitin ligase 3L)
- HAP1 (huntingtin associated protein 1)
- KIF11 (kinesin family member 11)
- RAB3A (RAB3A, member RAS oncogene family)
- PARP12 (poly(ADP-ribose) polymerase family member 12)
- OLFML2B (olfactomedin like 2B)
- CCDC192 (coiled-coil domain containing 192)
- RAP1B (RAP1B, member of RAS oncogene family)
- CD247 (CD247 molecule)
- ARID3A (AT-rich interaction domain 3A)
- ZFYVE16 (zinc finger FYVE-type containing 16)
- ALDH5A1 (aldehyde dehydrogenase 5 family member A1)
- VCF2 (VCP nuclear cofactor family member 2)
- GJC3 (gap junction protein gamma 3)
- TMEM9B (TMEM9 domain family member B)
- MFAP2 (microfibril associated protein 2)
- NEMP1 (nuclear envelope integral membrane protein 1)
- SLC25A30 (solute carrier family 25 member 30)
- NOC2L (NOC2 like nucleolar associated transcriptional repressor)
- EEIG1 (estrogen-induced osteoclastogenesis regulator 1)
- SGMS2 (sphingomyelin synthase 2)
- METTL24 (methyltransferase like 24)
- BMI1 (BMI1 proto-oncogene, polycomb ring finger)
- KIAA2012 (KIAA2012)
- VSTM5 (V-set and transmembrane domain containing 5)
- SYBU (syntabulin)
- HDHD2 (haloacid dehalogenase like hydrolase domain containing 2)
- TOX4 (TOX high mobility group box family member 4)
- PM20D2 (peptidase M20 domain containing 2)
- CCDC90B (coiled-coil domain containing 90B)
- ZBTB12 (zinc finger and BTB domain containing 12)
- UPK3B (uroplakin 3B)
- SCN3B (sodium voltage-gated channel beta subunit 3)
- ADAM8 (ADAM metallopeptidase domain 8)
- MDGA1 (MAM domain containing glycosylphosphatidylinositol anchor 1)
- TRIM35 (tripartite motif containing 35)
- JADE3 (jade family PHD finger 3)
- SCNN1D (sodium channel epithelial 1 subunit delta)
- ACVR1C (activin A receptor type 1C)
- OR3A2 (olfactory receptor family 3 subfamily A member 2)
- TRIL (TLR4 interactor with leucine rich repeats)
- C2 (complement C2)
- ASPG (asparaginase)
- INSL3 (insulin like 3)
- EFEMP2 (EGF-like fibulin extracellular matrix protein 2)
- LSM14A (LSM14A mRNA processing body assembly factor)
- SUMO2 (small ubiquitin like modifier 2)
- TTPAL (alpha tocopherol transfer protein like)
- CBX4 (chromobox 4)
- PLCL1 (phospholipase C like 1 (inactive))
- RAB21 (RAB21, member RAS oncogene family)
- EBF4 (EBF transcription factor 4)
- TGIF2 (TGFB induced factor homeobox 2)
- SAE1 (SUMO1 activating enzyme subunit 1)
- ITGB5 (integrin subunit beta 5)
- UBXN1 (UBX domain protein 1)
- GAR1 (GAR1 ribonucleoprotein)
- UBE2I (ubiquitin conjugating enzyme E2 I)
- ING1 (inhibitor of growth family member 1)
- TECPR1 (tectonin beta-propeller repeat containing 1)
- TBC1D32 (TBC1 domain family member 32)
- CARMIL2 (capping protein regulator and myosin 1 linker 2)
- POC1B-DUSP6 (POC1B-DUSP6 readthrough)
- EPB41L5 (erythrocyte membrane protein band 4.1 like 5)
- TMEM106C (transmembrane protein 106C)
- B4GALT4 (beta-1,4-galactosyltransferase 4)
- RECK (reversion inducing cysteine rich protein with kazal motifs)
- MICOS10 (mitochondrial contact site and cristae organizing system subunit 10)
- TRAF3IP2 (TRAF3 interacting protein 2)
- RAB6B (RAB6B, member RAS oncogene family)
- SFXN2 (sideroflexin 2)
- SLC71A1 (solute carrier family 71 member 1)
- FLII (FLII actin remodeling protein)
- PROCA1 (protein interacting with cyclin A1)
- GFER (growth factor, augmenter of liver regeneration)
- SPRYD3 (SPRY domain containing 3)
- SARS1 (seryl-tRNA synthetase 1)
- TPGS1 (tubulin polyglutamylase complex subunit 1)
- TLCD3A (TLC domain containing 3A)
- CD63 (CD63 molecule)
- C1orf167 (chromosome 1 open reading frame 167)
- ZNF660-ZNF197 (ZNF660-ZNF197 readthrough)
